Gene list: CRCGN014_HEPG2_3H:D05
Species: Homo sapiens
Database: Harmonizome dataset Carcinogenome Chemical Perturbation Carcinogenicity Signatures
Description: pentachlorophenol 39.4 um perturbation at 3 h in HEPG2 (Carcinogenome)
Set type: small molecule perturbation
Association: gene-small molecule perturbation associations by differential expression of gene following small molecule perturbation
Measurement: gene expression by L1000 assay

Increased expression (71):
CHMP6, TIAM1, GPATCH8, GNAI1, ADRB2, ADGRE5, TAC4, UBQLN2, ABCC5, PTGS2, P4HTM, ST3GAL5, HSPA1A, CXCL2, LPAR2, HOXA10, MINDY1, EPHB2, ILK, ID2, RRS1, BTK, MCUR1, EVL, CYCS,
SNAP25, DDIT4, MAP7, DYNLT3, CEBPD, NUP133, NUDT9, LAGE3, ANO1, LOC122526780, CEP57, PF4, MOK, MLLT11, CBR3, PPBP, STAP2, TAF1D, TBCC, MAST2, SLC75A1, TP53I3, NXF2B, KANK1, SMNDC1,
GRIN2C, TRIM13, PJA2, LRIG3, BGLAP, DYRK3, RBM7, TMEM248, KIF20A, ZNF562, POLR1D, MAD2L1BP, ERO1A, AXIN1, CD9, CRMP1, ITGA10, KCNK1, TLE1, MDN1, WDR46

Decreased expression (69):
CCNB2 VAT1 IARS2 TBC1D31 LDHD CASP7 SLC35F2 TLR4 DCK YTHDF1 SLC35B1 UBE3C STMN1 ST6GALNAC2 GNAS PSRC1 TLCD3A ATP6V1D PKIG OXA1L SLC25A1 AGL PLEKHJ1 AKAP8 HERPUD1
ZMYM6 ERH WASF1 PKD2L2 PSIP1 TATDN2 DGCR6L CBR1 WASHC4 PACSIN3 MSH6 ABHD10 UAP1L1 USP1 ARID5B SLCO5A1 CYP46A1 STXBP2 PDHX DGKE SMC6 GNGT1 TRIM44 SUV39H2 MAGEB2
IREB2 ANO3 BMP2K NRIP1 ABL1 SLC67A2 ARRB2 AZGP1 NR2F6 PDZD2 ADGB QSER1 THAP9 CCDC181 LRRTM4 NRDC ANKS1B CYB5R3 DEFB126
